Silenced gene: H3C12
Species: Homo sapiens
Database: CM4AI KOLF21J CRISPRi Gene Perturbation Atlas, Harmonizome

Up-regulated genes (228):
TM4SF19, PTCD1, PLB1, SPINK9, LCT, SKIC2, H2BC3, HSPA1L, ZSWIM8, ILDR2, FABP7, ITIH6, PADI4, HTR3B, SIDT1, SLC7A8, MEIKIN, MAMDC4, FOXN4, FCMR, SMTN, TRPC4, RTL9, AGRN, TWIST1,
CLEC14A, ALOX15, SPNS3, CLXN, GOLGA8T, SIGLEC11, IDH2, PPIAL4C, C1QL3, ZNF208, OR56B4, TRPM5, PTGDS, NGF, LOC122526780, SMIM35, HHLA2, SSTR3, FAM81B, SLC25A31, MAP3K7, GIPC3, CFAP53, GDF10, LOXL4,
SLC7A4, C11orf21, ASCL1, ST18, DIPK2B, PARD3B, SPRR2E, STXBP6, ACKR2, NR5A1, SEMG1, TRAM1, PKHD1L1, SCIMP, CHRNB3, SLC2A2, PKP1, GNAT1, KNG1, PLA2G2C, RIBC2, IRS1, PIWIL3, TMIGD1, PTGFR,
RAET1G, TEX101, ZBTB5, TMEM236, MAMLD1, ADAT3, NANOGNB, SLC2A7, VIT, FGFBP1, APOLD1, CATSPER4, GSTZ1, PROX2, RIPOR2, PGA3, OR4E2, CCNB3, UCN, BSDC1, TMEM176B, EHMT1, RAB44, GCSAM, CBLC,
NXPH3, PCDHGA2, MUC6, FAM47C, HES2, KLHL6, TAS2R43, GRID2, SLC25A41, PROP1, TLR8, AIFM3, IL33, KAT5, P2RY6, CFAP65, PEAR1, PIK3CA, RPEL1, WNT9B, UCP1, PAX8, KCNK9, GPR31, LTB4R2,
TPSG1, CCNF, LGI3, KMO, LGALS4, C22orf31, TRIM23, SH3TC2, CLEC18B, P2RY14, OTOA, HBG2, TMEM225B, ZACN, SLC46A3, PTPN20, FAM240A, ALOXE3, VAV3, TNFRSF25, KHDC3L, CYP17A1, ABCA9, SCRG1, ALAS2,
PCDHA5, SLC39A9, B3GALT2, CD33, FBXO47, MUC22, MUSK, CYP3A43, ICAM4, ANKS4B, ASPA, LENG1, ERFL, CES4A, KCTD15, SLC51B, CD300LF, RSBN1L, LDB2, NUTM2F, PILRB, CMTM2, KIF4B, NTSR1, AP3S2,
GRIP1, IL17REL, RPS6KA3, SYN1, MAGEA9B, HK3, TAS2R13, IGFL3, H3C1, KCNA7, GATA4, OR56A4, CFAP126, TRIM65, C2orf72, SCRT1, KCNV1, PALMD, ACP7, PASD1, SH3TC1, ERVFRD-1, KRT40, DLL1, CD69,
PCDHB11, ATP2C2, OR2A1, AQP7, STING1, NLRP3, MARCHF5, THSD1, KRT17, INHBB, VPS45, OR51I2, FAM181B, MYH4, OR2A42, TRIM73, CHRDL2, BMAL1, PRR18, PTPN7, GPR150, OR6J1, CPSF4L, EVPL, PLXNB3,
SLURP2, PTPRK, HPGDS
